# clofilium tosylate-6830

Organism: Homo sapiens
Source: Enrichr library Old CMAP
Set type: genes differentially expressed after treatment with a drug or compound
Resource: http://www.broadinstitute.org/cmap/

Up-regulated or higher (100):
ABCG4 ACADS ACAN ACVR1B AEBP1 AGRN APBA3 ARNT ASAP3 ATF5 AVPR1B B3GNT4 BAZ1B BCKDHB CALCR CCNG2 CD34 CELP CHAC1 DDIT4 DST DYNC1LI2 ECE1 EPOR ESM1
FAT4 FCMR FCN2 FEZ2 GAS7 GNG13 GNG3 GPR137 GRM1 GSTP1 HSPB6 IL1B IL2RG INHBE KANSL1L KAT6A KCNA4 KLF12 KLF6 LEPR LINC00597 LOC100131532 LOC100287076 LOC157562 LRCH4
MALL MRPS18C NF2 NSD3 NUPR1 ONECUT2 PAX2 PCNX1 PDE4DIP PER2 PI15 PMAIP1 PRKCA PTGDS PTPRO RAB6B RELB RFX2 RNF125 RPL23AP32 RPL23AP53 RPL7 RUSC2 SLC17A2 SLC17A7
SLC6A9 SLC7A11 SLC9A7 SLITRK5 SNCA SPAG8 STAT6 STOM STON1 SUN1 TAPBP THBS1 TNS2 TNXB TONSL TPMT TRD UPF3A USP46 VAMP2 VEGFB VLDLR VPS37A XRCC4 ZC3H7B

Down-regulated or lower (100):
TMA16, TBL3, COL9A2, TMEM209, MFAP2, KAT2A, DNAJC17, DYSF, ENTPD7, TCTN1, TMEM121, C1orf105, IDI2-AS1, GLS2, HPS6, SLC67A1-AS, IFITM1, IFI27, LAMA3, PP14571, MUL1, EXTL2, GPX2, TTC33, NABP2,
GNB1L, TNFSF13, APOLD1, EGFL7, RAB3IL1, TUBA3D, GAMT, BTF3P12, LHX6, DOC2A, TH, CTSK, RHPN1-AS1, NUP42, MAB21L4, TMEM183A, ALPK1, ZDHHC24, HMGB3P1, MED15, CAMK1, ITPKC, RAB3A, PLCXD1, IGSF1,
CAMK1D, FAM30A, RPH3AL, GIT1, PRF1, IL17RA, SDC3, PIM2, ARHGEF16, SLC22A4, DFFB, TRPV1, LMNB1, HOXC8, MRPL2, ALS2CL, RETREG1, KCNK15, HDAC7, PRELID3A, POMT2, PARG, MACO1, PADI2, PRODH,
LONP2, KREMEN2, LRRC61, PGBD5, SLC9A8, TM7SF3, A4GALT, STAG3L4, FUZ, METTL16, C10orf88, TLR5, CCDC69, ASPHD1, SND1-IT1, BICRA, IFI6, PLEKHM2, LRCH1, SUV39H2, RHOBTB2, C1orf115, KRI1, PRRG2, B3GALT4
